Set: CPC005 HT29 24H-cgs 15943-10.0
Species: Homo sapiens
Database: Enrichr library LINCS L1000 Chem Pert
Set type: genes differentially expressed after treatment with a drug or compound
Resource: https://clue.io/

Up-regulated or higher (67):
AASS ABAT ABCA1 AGO2 ALOX5AP AMDHD2 AMT AMZ2 ANG ANGPT2 ANKRA2 ANKRD12 APBB2 AQP1 ASB4 ATP6V0C ATXN3 AZGP1P1 B3GALT1 BAIAP2L2 BFAR BMP7 BNC2 C6orf62 CCDC106
CCDC144A CCL5 CCR9 CD69 CD81 CD86 CD8A CDHR1 CLN3 DCAF6 DHX9 EHMT1 EP300 EPHA3 EPS15 ERGIC3 ERLIN1 ESR1 FAM149B1 FOXC2 FOXG1 GNAS GPC4 HDGFL3 IL17RC
LAMC3 LOC440434 LYRM1 MVB12B OR2J3 PAPPA2 PGGHG PKP3 PMM2 POLD4 PRPF18 PTK2B SH3BP5 SPACA9 SPR TMEM267 TPI1

Down-regulated or lower (67):
- ZKSCAN4 (zinc finger with KRAB and SCAN domains 4)
- RPL18 (ribosomal protein L18)
- ZNHIT3 (zinc finger HIT-type containing 3)
- AFF1 (ALF transcription elongation factor 1)
- CAPN9 (calpain 9)
- ADRB2 (adrenoceptor beta 2)
- IFNGR1 (interferon gamma receptor 1)
- NEU2 (neuraminidase 2)
- ANO10 (anoctamin 10)
- CHCHD7 (coiled-coil-helix-coiled-coil-helix domain containing 7)
- KLHL26 (kelch like family member 26)
- ZWINT (ZW10 interacting kinetochore protein)
- HDGFL3 (HDGF like 3)
- ADAMTS8 (ADAM metallopeptidase with thrombospondin type 1 motif 8)
- LAMB4 (laminin subunit beta 4)
- RPA1 (replication protein A1)
- ABR (ABR activator of RhoGEF and GTPase)
- GPD2 (glycerol-3-phosphate dehydrogenase 2)
- AMOT (angiomotin)
- TMT1A (thiol methyltransferase 1A)
- ALDH7A1 (aldehyde dehydrogenase 7 family member A1)
- ACKR4 (atypical chemokine receptor 4)
- CALY (calcyon neuron specific vesicular protein)
- ZNHIT6 (zinc finger HIT-type containing 6)
- GINS3 (GINS complex subunit 3)
- CTTN (cortactin)
- SOX11 (SRY-box transcription factor 11)
- HNRNPL (heterogeneous nuclear ribonucleoprotein L)
- LHFPL6 (LHFPL tetraspan subfamily member 6)
- ITCH (itchy E3 ubiquitin protein ligase)
- ZXDB (zinc finger X-linked duplicated B)
- MACROH2A2 (macroH2A.2 histone)
- CASP2 (caspase 2)
- CEP104 (centrosomal protein 104)
- PKLR (pyruvate kinase L/R)
- WSB2 (WD repeat and SOCS box containing 2)
- INTS9 (integrator complex subunit 9)
- BMP2 (bone morphogenetic protein 2)
- FTSJ1 (FtsJ RNA 2'-O-methyltransferase 1)
- ATP5MJ (ATP synthase membrane subunit j)
- ARRB1 (arrestin beta 1)
- PAX8 (paired box 8)
- GMNN (geminin DNA replication inhibitor)
- ERBB2 (erb-b2 receptor tyrosine kinase 2)
- TCP10L (t-complex 10 like)
- PTPN21 (protein tyrosine phosphatase non-receptor type 21)
- SLC26A1 (solute carrier family 26 member 1)
- WASHC3 (WASH complex subunit 3)
- RREB1 (ras responsive element binding protein 1)
- IL1R1 (interleukin 1 receptor type 1)
- SRCAP (Snf2 related CREBBP activator protein)
- CDK2 (cyclin dependent kinase 2)
- DTX2 (deltex E3 ubiquitin ligase 2)
- BTF3P11 (basic transcription factor 3 pseudogene 11)
- WNT7A (Wnt family member 7A)
- ZWILCH (zwilch kinetochore protein)
- DMWD (DM1 locus, WD repeat containing)
- ADK (adenosine kinase)
- BCAR3 (BCAR3 adaptor protein, NSP family member)
- GTF2E2 (general transcription factor IIE subunit 2)
- ZNF821 (zinc finger protein 821)
- GNAO1 (G protein subunit alpha o1)
- NUDT21 (nudix hydrolase 21)
- TOR1A (torsin family 1 member A)
- REEP4 (receptor accessory protein 4)
- NPEPL1 (aminopeptidase like 1)
- ERN1 (endoplasmic reticulum to nucleus signaling 1)
